# CRCGN016_MCF10A.WT.HP_24H:D12

Organism: Homo sapiens
Source: Harmonizome dataset Carcinogenome Chemical Perturbation Carcinogenicity Signatures
Set type: small molecule perturbation
Association: gene-small molecule perturbation associations by differential expression of gene following small molecule perturbation
Measurement: gene expression by L1000 assay

rosi with tphp perturbation at 24 h in MCF10A.WT.HP (Carcinogenome)

Increased expression (11):
AGR2, ADO, EDEM1, ID2, VAV3, UBR7, TBX2, RRS1, CXCL2, SATB1, EZH2

Decreased expression (16):
TNIP1, ISOC1, SCYL3, BAG3, HMG20B, PCNA, BASP1, NRIP1, TRAPPC3, KIF20A, CANT1, CREG1, CDS2, MRPS15, SCGB1D2, RPN1
